Gene set: LJP009 MCF7 24H-sunitinib-1.11
Species: Homo sapiens
Database: Enrichr library LINCS L1000 Chem Pert
Set type: genes differentially expressed after treatment with a drug or compound
Resource: https://clue.io/

Up-regulated or higher (113):
- ABCC3 (ATP binding cassette subfamily C member 3)
- ACSL1 (acyl-CoA synthetase long chain family member 1)
- AHSP (alpha hemoglobin stabilizing protein)
- AKAP8L (A-kinase anchoring protein 8 like)
- ALAS2 (5'-aminolevulinate synthase 2)
- ALDH5A1 (aldehyde dehydrogenase 5 family member A1)
- AMIGO2 (adhesion molecule with Ig like domain 2)
- ANKRD27 (ankyrin repeat domain 27)
- AOC3 (amine oxidase copper containing 3)
- AREG (amphiregulin)
- ARL4A (ARF like GTPase 4A)
- AURKA (aurora kinase A)
- AXIN1 (axin 1)
- BAG2 (BAG cochaperone 2)
- CARS1 (cysteinyl-tRNA synthetase 1)
- CAV1 (caveolin 1)
- CAV2 (caveolin 2)
- CCL5 (C-C motif chemokine ligand 5)
- CCN1 (cellular communication network factor 1)
- CCN2 (cellular communication network factor 2)
- CD55 (CD55 molecule (Cromer blood group))
- CDC20 (cell division cycle 20)
- CDKN1A (cyclin dependent kinase inhibitor 1A)
- CFD (complement factor D)
- CHAC1 (ChaC glutathione specific gamma-glutamylcyclotransferase 1)
- CHRDL1 (chordin like 1)
- CLGN (calmegin)
- COCH (cochlin)
- CRISPLD2 (cysteine rich secretory protein LCCL domain containing 2)
- CRYBG1 (crystallin beta-gamma domain containing 1)
- CSRP2 (cysteine and glycine rich protein 2)
- CTSC (cathepsin C)
- CXCL1 (C-X-C motif chemokine ligand 1)
- CXCL2 (C-X-C motif chemokine ligand 2)
- CXCL3 (C-X-C motif chemokine ligand 3)
- DKK1 (dickkopf Wnt signaling pathway inhibitor 1)
- EPHA2 (EPH receptor A2)
- FNBP1 (formin binding protein 1)
- FOSL1 (FOS like 1, AP-1 transcription factor subunit)
- GAS2L1 (growth arrest specific 2 like 1)
- GATA2 (GATA binding protein 2)
- GATA6 (GATA binding protein 6)
- GLIPR1 (GLI pathogenesis related 1)
- GPM6A (glycoprotein M6A)
- H2AC6 (H2A clustered histone 6)
- H2BC21 (H2B clustered histone 21)
- H2BC8 (H2B clustered histone 8)
- H3-3B (H3.3 histone B)
- HACD1 (3-hydroxyacyl-CoA dehydratase 1)
- HBD (hemoglobin subunit delta)
- HMOX1 (heme oxygenase 1)
- ID1 (inhibitor of DNA binding 1)
- INHBB (inhibin subunit beta B)
- JMJD6 (jumonji domain containing 6, arginine demethylase and lysine hydroxylase)
- KIF20A (kinesin family member 20A)
- LMO3 (LIM domain only 3)
- MAGEA3 (MAGE family member A3)
- MAGEA6 (MAGE family member A6)
- MAOB (monoamine oxidase B)
- MAP1B (microtubule associated protein 1B)
- MAP3K5 (mitogen-activated protein kinase kinase kinase 5)
- MICALL2 (MICAL like 2)
- MT1E (metallothionein 1E)
- MT1F (metallothionein 1F)
- MT1G (metallothionein 1G)
- MT1H (metallothionein 1H)
- MT1HL1 (metallothionein 1H like 1)
- MT1M (metallothionein 1M)
- MT1X (metallothionein 1X)
- MYH11 (myosin heavy chain 11)
- NACC2 (NACC family member 2)
- NELL2 (neural EGFL like 2)
- NPY1R (neuropeptide Y receptor Y1)
- NTS (neurotensin)
- P3H2 (prolyl 3-hydroxylase 2)
- PCOLCE2 (procollagen C-endopeptidase enhancer 2)
- PDZK1IP1 (PDZK1 interacting protein 1)
- PHLDA1 (pleckstrin homology like domain family A member 1)
- PLBD1 (phospholipase B domain containing 1)
- PODXL (podocalyxin like)
- PRKAR2B (protein kinase cAMP-dependent type II regulatory subunit beta)
- PRKCB (protein kinase C beta)
- PTX3 (pentraxin 3)
- PYGB (glycogen phosphorylase B)
- RND3 (Rho family GTPase 3)
- S100A12 (S100 calcium binding protein A12)
- S100A7 (S100 calcium binding protein A7)
- S100A9 (S100 calcium binding protein A9)
- SAP18 (Sin3A associated protein 18)
- SERPINE2 (serpin family E member 2)
- SFN (stratifin)
- SLCO1B3 (solute carrier organic anion transporter family member 1B3)
- SMAD6 (SMAD family member 6)
- SNX1 (sorting nexin 1)
- SORBS1 (sorbin and SH3 domain containing 1)
- SRPX (sushi repeat containing protein X-linked)
- TAX1BP3 (Tax1 binding protein 3)
- TCF3 (transcription factor 3)
- TCL1A (TCL1 family AKT coactivator A)
- TMEM158 (transmembrane protein 158)
- TNFRSF1B (TNF receptor superfamily member 1B)
- TRIM2 (tripartite motif containing 2)
- TUBB2A (tubulin beta 2A class IIa)
- TUBB2B (tubulin beta 2B class IIb)
- UPF3A (UPF3A regulator of nonsense mediated mRNA decay)
- USP22 (ubiquitin specific peptidase 22)
- USP34 (ubiquitin specific peptidase 34)
- VCAN (versican)
- VCL (vinculin)
- XK (X-linked Kx blood group antigen, Kell and VPS13A binding protein)
- ZDHHC11 (zDHHC palmitoyltransferase 11)
- ZMYM2 (zinc finger MYM-type containing 2)
- ZNF91 (zinc finger protein 91)

Down-regulated or lower (107):
- UBE2C (ubiquitin conjugating enzyme E2 C)
- H2AX (H2A.X variant histone)
- CDCA4 (cell division cycle associated 4)
- IFIT1 (interferon induced protein with tetratricopeptide repeats 1)
- GLUL (glutamate-ammonia ligase)
- TCEAL9 (transcription elongation factor A like 9)
- TCF4 (transcription factor 4)
- TFF3 (trefoil factor 3)
- SCGB2A1 (secretoglobin family 2A member 1)
- TMPO (thymopoietin)
- CCNE2 (cyclin E2)
- TSPAN6 (tetraspanin 6)
- FAP (fibroblast activation protein alpha)
- CCNF (cyclin F)
- NUSAP1 (nucleolar and spindle associated protein 1)
- COPS7A (COP9 signalosome subunit 7A)
- FEN1 (flap structure-specific endonuclease 1)
- FMO5 (flavin containing dimethylaniline monoxygenase 5)
- SELENOP (selenoprotein P)
- TNS3 (tensin 3)
- TMED10 (transmembrane p24 trafficking protein 10)
- WFDC2 (WAP four-disulfide core domain 2)
- ARMCX2 (armadillo repeat containing X-linked 2)
- UBE2A (ubiquitin conjugating enzyme E2 A)
- RRM2 (ribonucleotide reductase regulatory subunit M2)
- HNRNPH2 (heterogeneous nuclear ribonucleoprotein H2)
- UCP2 (uncoupling protein 2)
- IFI27 (interferon alpha inducible protein 27)
- ISG15 (ISG15 ubiquitin like modifier)
- CHEK2 (checkpoint kinase 2)
- NET1 (neuroepithelial cell transforming 1)
- DNAJB1 (DnaJ heat shock protein family (Hsp40) member B1)
- THBS2 (thrombospondin 2)
- MCM6 (minichromosome maintenance complex component 6)
- DTL (denticleless E3 ubiquitin protein ligase adapter)
- ASPN (asporin)
- STAG2 (STAG2 cohesin complex component)
- ESR1 (estrogen receptor 1)
- RGS4 (regulator of G protein signaling 4)
- IFITM1 (interferon induced transmembrane protein 1)
- SHC1 (SHC adaptor protein 1)
- FIS1 (fission, mitochondrial 1)
- LRIG1 (leucine rich repeats and immunoglobulin like domains 1)
- AKR1C3 (aldo-keto reductase family 1 member C3)
- PCLAF (PCNA clamp associated factor)
- GPNMB (glycoprotein nmb)
- CXCL14 (C-X-C motif chemokine ligand 14)
- RNASE4 (ribonuclease A family member 4)
- HSPA1A (heat shock protein family A (Hsp70) member 1A)
- TMEM243 (transmembrane protein 243)
- G3BP1 (G3BP stress granule assembly factor 1)
- TP53TG1 (TP53 target 1)
- CGRRF1 (cell growth regulator with ring finger domain 1)
- DPT (dermatopontin)
- MELK (maternal embryonic leucine zipper kinase)
- TOP2A (DNA topoisomerase II alpha)
- GLS (glutaminase)
- MCM2 (minichromosome maintenance complex component 2)
- BTG3 (BTG anti-proliferation factor 3)
- CTSK (cathepsin K)
- MMP14 (matrix metallopeptidase 14)
- PLAT (plasminogen activator, tissue type)
- SFRP4 (secreted frizzled related protein 4)
- NQO1 (NAD(P)H quinone dehydrogenase 1)
- STAT1 (signal transducer and activator of transcription 1)
- SUZ12 (SUZ12 polycomb repressive complex 2 subunit)
- PDGFD (platelet derived growth factor D)
- RAD51AP1 (RAD51 associated protein 1)
- CDK2 (cyclin dependent kinase 2)
- VGLL4 (vestigial like family member 4)
- PRR15L (proline rich 15 like)
- VCAM1 (vascular cell adhesion molecule 1)
- PYROXD1 (pyridine nucleotide-disulphide oxidoreductase domain 1)
- PACSIN3 (protein kinase C and casein kinase substrate in neurons 3)
- MAGED1 (MAGE family member D1)
- CDK1 (cyclin dependent kinase 1)
- TXNL4B (thioredoxin like 4B)
- CPNE3 (copine 3)
- PDGFRL (platelet derived growth factor receptor like)
- MUC16 (mucin 16, cell surface associated)
- MBP (myelin basic protein)
- ZWINT (ZW10 interacting kinetochore protein)
- GINS2 (GINS complex subunit 2)
- MFAP5 (microfibril associated protein 5)
- CLTA (clathrin light chain A)
- NOTCH3 (notch receptor 3)
- BET1 (Bet1 golgi vesicular membrane trafficking protein)
- CADM1 (cell adhesion molecule 1)
- SULF1 (sulfatase 1)
- GINS1 (GINS complex subunit 1)
- SCAMP1 (secretory carrier membrane protein 1)
- BEX4 (brain expressed X-linked 4)
- RETREG1 (reticulophagy regulator 1)
- EAPP (E2F associated phosphoprotein)
- KDELR3 (KDEL endoplasmic reticulum protein retention receptor 3)
- MXRA5 (matrix remodeling associated 5)
- GALNT3 (polypeptide N-acetylgalactosaminyltransferase 3)
- IFI44L (interferon induced protein 44 like)
- GALNT6 (polypeptide N-acetylgalactosaminyltransferase 6)
- HADH (hydroxyacyl-CoA dehydrogenase)
- SLC75A1 (solute carrier family 75 member 1)
- GATA3 (GATA binding protein 3)
- TUBB (tubulin beta class I)
- TXNDC9 (thioredoxin domain containing 9)
- DDX17 (DEAD-box helicase 17)
- TIMP3 (TIMP metallopeptidase inhibitor 3)
- XBP1 (X-box binding protein 1)
